BA-53-FM66_10uM
Homo sapiens, Harmonizome dataset NIBR DRUG-seq U2OS MoA Box Gene Expression Profiles

Dose=10uM, N-({(3s,4s)-4-[(Benzylsulfonyl)amino]pyrrolidin-3-Yl}methyl)-4-Methoxy-3-(3-Methoxypropoxy)-N-(Propan-2-Yl)benzamide, REN inhibitor targeting REN (Novartis, 59272004)

Link: https://pubchem.ncbi.nlm.nih.gov/compound/59272004
Set type: drug perturbation
Association: gene-drug perturbation associations by differential expression of gene following drug perturbation
Measurement: gene expression by RNA-seq

Increased expression (34):
- COPZ1 (coat protein complex I subunit zeta 1)
- RPL37A (ribosomal protein L37a)
- RPS15 (ribosomal protein S15)
- ATOX1 (antioxidant 1 copper chaperone)
- RPL18A (ribosomal protein L18a)
- NDUFB10 (NADH:ubiquinone oxidoreductase subunit B10)
- UBC (ubiquitin C)
- S100A6 (S100 calcium binding protein A6)
- COX8A (cytochrome c oxidase subunit 8A)
- EIF5AL1 (eukaryotic translation initiation factor 5A like 1)
- RPLP2 (ribosomal protein lateral stalk subunit P2)
- SSR4 (signal sequence receptor subunit 4)
- SNRPB (small nuclear ribonucleoprotein polypeptides B and B1)
- PPDPF (pancreatic progenitor cell differentiation and proliferation factor)
- RPL31 (ribosomal protein L31)
- PHPT1 (phosphohistidine phosphatase 1)
- MDFI (MyoD family inhibitor)
- FAU (FAU ubiquitin like and ribosomal protein S30 fusion)
- S100A2 (S100 calcium binding protein A2)
- TMEM9 (transmembrane protein 9)
- HMGA1 (high mobility group AT-hook 1)
- FIBCD1 (fibrinogen C domain containing 1)
- GSTP1 (glutathione S-transferase pi 1)
- MYH7 (myosin heavy chain 7)
- ZNRD2 (zinc ribbon domain containing 2)
- ROMO1 (reactive oxygen species modulator 1)
- TRAF7 (TNF receptor associated factor 7)
- SNRPD2 (small nuclear ribonucleoprotein D2 polypeptide)
- RHOG (ras homolog family member G)
- RPS5 (ribosomal protein S5)
- UBE2C (ubiquitin conjugating enzyme E2 C)
- YIF1A (Yip1 interacting factor homolog A, membrane trafficking protein)
- AP2S1 (adaptor related protein complex 2 subunit sigma 1)
- IMPDH2 (inosine monophosphate dehydrogenase 2)

Decreased expression (8):
EIF1 COA4 TPT1 TIAL1 UBAP2 NDUFB2 COX14 TSPAN3
